Organism: Homo sapiens
Source: Enrichr library LINCS L1000 Chem Pert
Set type: genes differentially expressed after treatment with a drug or compound
Resource: https://clue.io/

Up-regulated or higher (125):
CCND2, DNAH3, DNTTIP2, HSD17B11, DCAF11, DNMT3L, YIPF1, APOE, NR2F6, AKT3, DLGAP1, EP400, ABL1, ADH5, JUN, AKR1C2, ATF2, SMC1A, GATA1, FRMPD1, PSMB5, C2CD5, TRAPPC3, AK2, CLPX,
HIGD1B, CA12, TP53, FAM53C, SNCA, DNAI2, BATF, CD47, CLCN7, SHC1, IDUA, PTK2B, NOTCH1, DST, DICER1, ADAMTS8, MAIP1, IGFBP1, NFATC3, TAF1A, PPFIBP1, CEP76, RAP1GAP, YME1L1, CBLL1,
FUBP1, FOXI1, CCHCR1, AAK1, CHRNG, DSG2, ARF6, PRY, GTSE1, CDC14A, CEP72, KBTBD11, CLTA, RSU1, CYP2W1, CPD, ALG12, VPS26C, ATG9A, DLGAP4, ATF1, MARS1, LINC03124, IL22RA1, CAPN9,
JPT2, PNP, ERLIN1, NAXD, CA4, APEX1, EMC7, CBFA2T2, HNRNPH3, GMNN, EI24, AURKB, CD4, ANXA2P1, ATXN2L, RTN3, CA14, VWA7, ARHGAP12, COPS8, NEUROG3, CASKIN2, CCDC106, CALU, DSE,
ATP1B1, FSTL3, ARHGAP28, CACYBP, HERC5, DTL, CEP104, NOSIP, CREB3L1, NVL, ETV2, ATP2B1, CRYGB, CSF2, CCND1, ASRGL1, ANXA2P2, ADD3, TCP11L1, ALDH1L1, EDA, MNAT1, CEBPD, MLEC, CAPN10

Down-regulated or lower (91):
CHRNA4 CAPNS1 DUSP3 GFI1B WASF3 BCL2 JMJD6 HIF1AN CAPRIN1 BMP1 FXYD3 CCNF COX5B ZC2HC1C ATP2B2 API5 LDAH GABPB1 RAI14 DBN1 PTPRC CD86 IKBKE CABIN1 DICER1
USP7 H2AC6 UBE3B ANXA2 DEGS1 ATP7A EPHA4 LMX1B CSRNP2 H2AC4 GABRG2 ALOX12 EGFR ITGB4 ANKLE2 EIF4EBP1 GMPR2 KIFBP CDKL5 ADAM5 ARL1 CASK GART CNPY2 ATP6V1A
CCPG1 CDH18 GRAMD4 NENF AMD1 ATP8B4 FERMT2 GUCY1A2 NRAS STAT5B EED EIF5A2 CLDN11 BZW1 FOLH1 DLX4 ANKHD1 FLNB SACK1E ALOX12B GFRA2 APBA2 ASTN1 NPC1 FRAT2
HMGCS1 GPX7 CMA1 CSRP2 BCL6 CYP2C9 ACTR5 ASAP3 AMH CPOX ADCY1 CD47 FUBP1 GMIP CDK7 CDC16

Gene list: CPC006 PC3 24H-dl-pdmp-64.0
